Organism: Homo sapiens
Source: Harmonizome dataset CMAP Signatures of Differentially Expressed Genes for Small Molecules
Set type: small molecule perturbation
Association: gene-small molecule associations by differential expression of gene following small molecule perturbation
Measurement: gene expression by microarray

Increased expression (99):
ADORA1, AGTPBP1, AMT, APBB2, ARFGAP3, ATF3, AURKC, BCLAF1, BICRA, CA5BP1, CCPG1, CD24, CD2BP2, CD55, CES2, CHAC1, CLDN14, CLDN15, CRY2, CTH, CTSF, CXCL2, DDIT3, DDIT4, DHRS2,
DHX8, DNAJB9, DNAJC3, DUSP1, EGR1, EIF1, EMSY, EVI5, GCDH, GIT1, GMEB1, GOSR2, HERPUD1, HMGCS1, HSD17B14, HSP90B1, HSPA5, HSPA6, HTATSF1, IFIT2, IL11, IL1RN, IL6, INTS15, JAG1,
JUN, KDM5A, KLF5, KLF6, KRT6B, LRP1, MOCS1, MYL10, NIBAN1, NPEPL1, OASL, ORC3, PGF, PMAIP1, POTEKP, PPFIA3, PPP1R14D, PRDX2, PRR14, PTGS2, RAB3IL1, RABL6, RGP1, RGS19, RHOT2,
RUSC2, SAMHD1, SAT1, SEC23B, SEC31A, SFSWAP, SLC22A7, SLC30A5, SLC7A11, SOX13, STAB1, STARD8, STC1, TNK2, TP53I11, TRIB3, TSPAN31, URB1, USP48, VAPB, VPS33B, ZFP36, ZNF165, ZNF710

Decreased expression (98):
TMEM168, KIF13B, BBOF1, NDUFA1, STX8, MYO19, CLASRP, SFMBT1, MMACHC, ZMYM3, IL2RB, C6orf47, MT1HL1, CEPT1, CCNP, RAB36, MFSD12, ANKRD10, PTPN9, SP140L, GRPR, RSF1, CDC45, IMMT, PMS2P5,
FAM114A2, CCP110, MUTYH, ZFHX4, NARS2, FMO4, KCTD3, CMTR1, ZW10, FPGS, TFB2M, OSBPL11, IFI6, NUP93, PRPF3, WDR5B, PCCB, MKKS, GPR27, GSTT1, TMEM184C, PPM1G, BARD1, RPL23AP32, GCC1,
OAS3, TACC3, BCKDK, CDCA3, GSTZ1, ACTR8, HLA-DMB, LRRC15, TMEM131L, GNB1L, CHST11, JAM3, SGPP1, TK1, CSTF3, CLK2, NECAP1, TTLL12, TULP4, CHML, ARHGEF28, GNA12, PRAME, USP21, PRPS2,
MECR, CPOX, TSPAN32, SLC38A12, RNF220, CTNNAL1, CD53, AKTIP, GPATCH2, SLC30A1, METTL22, RAI14, PIK3C2B, ZKSCAN4, PLK1, PAF1, RBMS3, PTCD1, AATF, ZNF239, IMP3, CASP8AP2, PLCD1

Gene list: miconazole-1896
